Organism: Homo sapiens
Source: Harmonizome dataset LINCS L1000 CMAP Signatures of Differentially Expressed Genes for Small Molecules
Set type: small molecule perturbation
Association: gene-small molecule associations by differential expression of gene following small molecule perturbation
Measurement: gene expression by L1000 assay

Increased expression (53):
- 1060P11.3
- ADM (adrenomedullin)
- AMIGO2 (adhesion molecule with Ig like domain 2)
- BHLHE41 (basic helix-loop-helix family member e41)
- BNIP3 (BCL2 interacting protein 3)
- BNIP3L (BCL2 interacting protein 3 like)
- CA1 (carbonic anhydrase 1)
- CAST (calpastatin)
- CDH2 (cadherin 2)
- CEBPB (CCAAT enhancer binding protein beta)
- CHAC1 (ChaC glutathione specific gamma-glutamylcyclotransferase 1)
- DDIT4 (DNA damage inducible transcript 4)
- ENO2 (enolase 2)
- FAM162A (family with sequence similarity 162 member A)
- FLNA (filamin A)
- GATA2 (GATA binding protein 2)
- GCLC (glutamate-cysteine ligase catalytic subunit)
- GDF15 (growth differentiation factor 15)
- GPI (glucose-6-phosphate isomerase)
- HBD (hemoglobin subunit delta)
- HILPDA (hypoxia inducible lipid droplet associated)
- KANK1 (KN motif and ankyrin repeat domains 1)
- KDM3A (lysine demethylase 3A)
- MET (MET proto-oncogene, receptor tyrosine kinase)
- MMP1 (matrix metallopeptidase 1)
- MMP12 (matrix metallopeptidase 12)
- MXI1 (MAX interactor 1, dimerization protein)
- NDRG1 (N-myc downstream regulated 1)
- P3H2 (prolyl 3-hydroxylase 2)
- P4HA1 (prolyl 4-hydroxylase subunit alpha 1)
- P4HA2 (prolyl 4-hydroxylase subunit alpha 2)
- PFKFB3 (6-phosphofructo-2-kinase/fructose-2,6-biphosphatase 3)
- PGM1 (phosphoglucomutase 1)
- PKM (pyruvate kinase M1/2)
- PLOD2 (procollagen-lysine,2-oxoglutarate 5-dioxygenase 2)
- PTK2 (protein tyrosine kinase 2)
- PXMP2 (peroxisomal membrane protein 2)
- RALGDS (ral guanine nucleotide dissociation stimulator)
- RPS4Y1 (ribosomal protein S4 Y-linked 1)
- SALL1 (spalt like transcription factor 1)
- SEL1L3 (SEL1L family member 3)
- SERPINE2 (serpin family E member 2)
- SFRP1 (secreted frizzled related protein 1)
- SIK1 (salt inducible kinase 1)
- SLC16A1 (solute carrier family 16 member 1)
- SLC16A3 (solute carrier family 16 member 3)
- SLC2A1 (solute carrier family 2 member 1)
- SLC30A1 (solute carrier family 30 member 1)
- SLC4A4 (solute carrier family 4 member 4)
- SPAG4 (sperm associated antigen 4)
- SRGN (serglycin)
- VEGFA (vascular endothelial growth factor A)
- ZNF185 (zinc finger protein 185 with LIM domain)

Decreased expression (24):
- ASPN (asporin)
- CD24 (CD24 molecule)
- CD36 (CD36 molecule (CD36 blood group))
- CELF2 (CUGBP Elav-like family member 2)
- CLEC2B (C-type lectin domain family 2 member B)
- COL3A1 (collagen type III alpha 1 chain)
- CPT1A (carnitine palmitoyltransferase 1A)
- CYP1B1 (cytochrome P450 family 1 subfamily B member 1)
- CYP4B1 (cytochrome P450 family 4 subfamily B member 1)
- FABP4 (fatty acid binding protein 4)
- FGG (fibrinogen gamma chain)
- GPC3 (glypican 3)
- HOXA5 (homeobox A5)
- HOXC6 (homeobox C6)
- HPGD (15-hydroxyprostaglandin dehydrogenase)
- LDB2 (LIM domain binding 2)
- MAGEA3 (MAGE family member A3)
- MFAP4 (microfibril associated protein 4)
- MTDH (metadherin)
- NR2F6 (nuclear receptor subfamily 2 group F member 6)
- NUSAP1 (nucleolar and spindle associated protein 1)
- PEG10 (paternally expressed 10)
- TGFBR3 (transforming growth factor beta receptor 3)
- WT1 (WT1 transcription factor)

Set: BRD-K39829853_-666_HA1E_6.0_h_10.0_um
